Organism: Mus musculus
Source: Enrichr library HDSigDB Mouse 2021
Set type: gene signatures collected for Huntington's disease research
Resource: https://www.hdinhd.org/

Genes (180):
Actl6b, Actn1, Actn2, Actr3b, Adamts3, Add2, Adora2a, Ano3, Ap1s1, Arhgef9, Arpp19, Atp2a2, Atp2b1, Atp2b2, Bcl11a, Bcl11b, Bcr, Btbd8, Cacna2d3, Cacnb2, Cacng3, Calb1, Calm2, Calm3, Camk2b,
Camkk2, Camkv, Camta1, Cap2, Ccdc88c, Cdr1, Chmp3, Chst15, Cnksr2, Cnr1, Coch, Crym, Cyp46a1, Dach1, Dclk1, Ddn, Dgkb, Dgki, Diaph2, Diras2, Dkk3, Dmtn, Drd1, Drd2, Eef1a2,
Egr3, Egr4, Eml1, Enc1, Entpd3, Ephb6, Extl2, Eya1, Fam149a, Fgf13, Fgf14, Fkbp1a, Fkbp1b, Foxp1, Fxyd7, Gabra5, Gabrb3, Gabrd, Gabrg2, Glrb, Gnal, Gnao1, Gng7, Gpr6, Gpr88,
Grm5, Gucy1a1, Gucy1b1, Hlf, Hpca, Hsph1, Htr2c, Ids, Inpp5a, Itfg1, Itgb1bp1, Itpka, Itpr1, Jph3, Kcnab1, Kcnd2, Kcnip2, Kcnk1, Kcnq2, Lamp5, Ldb2, Lmo7, Lpl, Lrpap1, Map2,
Map2k1, Mapk1, Mctp1, Mdh1, Me3, Mmd, Mme, Mn1, Mppe1, Myt1l, Nbea, Ncdn, Nefl, Nefm, Nell2, Neto2, Nmnat2, Nrgn, Nsg1, Nsg2, Paip1, Pak6, Pcp4, Pcsk2, Pde10a,
Pde1b, Pdp1, Pdyn, Pdzd2, Peg10, Phactr1, Phyhip, Pi4ka, Pkp4, Plcb1, Plk2, Ppp1r1a, Ppp1r7, Ppp3ca, Ppp3r1, Prkag2, Prkar2b, Prkcb, Prmt8, Rap1gap, Rasgrp1, Rasgrp2, Rbfox1, Rgs14, Rgs2,
Rgs4, Rgs9, Rit2, Rtn2, Ryr2, Ryr3, Scn3b, Sh3gl2, Snap25, Snn, Sorbs2, Specc1l, Ssx2ip, St8sia3, Syn2, Syt5, Tac1, Tcaf1, Tesc, Thy1, Tmeff1, Tmem158, Tmem45a, Tpbg, Tspan13,
Tusc3, Vdac1, Wasf1, Ypel1, Ywhaz

Set: Genes Down-Regulated In HD Grade 1 Markers In Human Caudate Nucleus (HG-U133A) GSE3790
Study: GSE3790
